CPC019 PC3 6H-BRD-K73945663-10.0
Homo sapiens, Enrichr library LINCS L1000 Chem Pert

Set type: genes differentially expressed after treatment with a drug or compound
Resource: https://clue.io/

Up-regulated or higher (41):
- AAGAB (alpha and gamma adaptin binding protein)
- ABI2 (abl interactor 2)
- ALOX5AP (arachidonate 5-lipoxygenase activating protein)
- ANKRA2 (ankyrin repeat family A member 2)
- APMAP (adipocyte plasma membrane associated protein)
- APOE (apolipoprotein E)
- ASB4 (ankyrin repeat and SOCS box containing 4)
- ATP6V0C (ATPase H+ transporting V0 subunit c)
- CACYBP (calcyclin binding protein)
- CBFA2T2 (CBFA2/RUNX1 partner transcriptional co-repressor 2)
- CCHCR1 (coiled-coil alpha-helical rod protein 1)
- CCL5 (C-C motif chemokine ligand 5)
- CDC14B (cell division cycle 14B)
- CEP85 (centrosomal protein 85)
- CHRDL1 (chordin like 1)
- CLEC4M (C-type lectin domain family 4 member M)
- CMAS (cytidine monophosphate N-acetylneuraminic acid synthetase)
- COPZ2 (coat protein complex I subunit zeta 2)
- CRISP1 (cysteine rich secretory protein 1)
- DCAF6 (DDB1 and CUL4 associated factor 6)
- DSG2 (desmoglein 2)
- DSP (desmoplakin)
- EHMT1 (euchromatic histone lysine methyltransferase 1)
- ELK4 (ETS transcription factor ELK4)
- ENPP1 (ectonucleotide pyrophosphatase/phosphodiesterase 1)
- GJB5 (gap junction protein beta 5)
- GNB5 (G protein subunit beta 5)
- HLA-DRA (major histocompatibility complex, class II, DR alpha)
- ITGA2 (integrin subunit alpha 2)
- KCNMA1 (potassium calcium-activated channel subfamily M alpha 1)
- NAXD (NAD(P)HX dehydratase)
- NOS3 (nitric oxide synthase 3)
- NOTCH1 (notch receptor 1)
- NR3C1 (nuclear receptor subfamily 3 group C member 1)
- PTK2B (protein tyrosine kinase 2 beta)
- TAOK2 (TAO kinase 2)
- TMEM230 (transmembrane protein 230)
- XRCC4 (X-ray repair cross complementing 4)
- YWHAE (tyrosine 3-monooxygenase/tryptophan 5-monooxygenase activation protein epsilon)
- ZNF329 (zinc finger protein 329)
- ZNF821 (zinc finger protein 821)

Down-regulated or lower (19):
ZSCAN12, MAPKAPK2, ZNHIT6, ZSCAN16, ZZEF1, ZNF84, ZPBP, ZNHIT1, ZNF79, ZNRF4, POLR1HASP, C11orf71, ZNF839, ZRSR2, ZYX, ZP2, ZNF93, PRCP, DDX3X
